# CD164

Organism: Homo sapiens
Source: Harmonizome dataset CM4AI KOLF21J CRISPRi Gene Perturbation Atlas
Set type: gene perturbation
Association: gene-gene perturbation associations by differential expression of gene A following perturbation of gene B
Measurement: gene expression by RNA-seq

CD164 molecule, sialomucin. Sialomucins are a heterogeneous group of secreted or membrane-associated mucins that appear to play 2 key but opposing roles in vivo: first as cytoprotective or antiadhesive agents, and second as adhesion receptors. CD164 is a type I integral transmembrane sialomucin that functions as an adhesion receptor (Watt et al., 1998 [PubMed 9680353]; Forde et al., 2007 [PubMed 17077324]).[supplied by OMIM, Aug 2008] (NCBI Entrez Gene Database, 8763)

Increased expression (204):
VSTM5 CABP4 TMEM176B TNFRSF6B ZFP57 PCDHA3 SSTR1 TYRP1 ADH1C SSTR5 ADGRE3 MS4A4E CD300LG DNAI2 ZACN MYBPHL SLC6A2 SLC5A8 FAM167A WDR87 VTA1 TNFSF10 C9orf152 NAA11 CRYGB
OXT CYP26A1 LGALS2 PGBD4 STEAP4 ERAP2 GNG13 MEIKIN OCSTAMP TAL2 REN BIRC3 GADL1 LRRC10B TNS4 RGPD3 CLEC5A ACRBP MTNR1B SPMIP9 PLG PTH1R PIP5K1B SIM1 FFAR1
ABCC11 OR1C1 CIMAP2 SQOR CFAP65 TEX13D LOC114841035 CIMIP7 DAAM2-AS1 C1orf232 LOC124902436 SPAAR SMIM35 CFAP276 SAG DOK7 ZNF575 DNASE2B SCRT1 TMEM235 ULBP3 SLC22A25 CBLN2 IL31RA C6orf118
PSME4 TACR2 OR52E4 ABCA9 GATA3 GATA2 CSAG1 IL16 FRK C9 TRIM60 SOST IHH C2orf66 CAMK2A PLET1 CPA3 CLEC4C MAB21L1 IRGM CGB1 NOX3 S100Z GRK7 FOSB
HSPB2 SERPIND1 MORC1 BRDT OXGR1 DYDC1 CST4 AGXT2 LMOD2 NKX6-2 CAPSL MSMP GPR149 SERPINB7 CASQ1 TEX29 ZNF835 SLC25A31 TCAP GPR62 ALOXE3 KCNN4 PRDM9 EGR3 HLA-DQA1
GSTA1 NTN5 NR5A1 PCDHGB4 IRX5 RTN4RL1 TAS2R43 ANKRD2 C10orf90 IL10RA GRAP2 FOXG1 OXER1 PGM5 DUOXA1 SLITRK1 MNX1 ALOX5AP ADAM29 TMEM184A OR6B1 GH1 PSMA8 SDSL PGAP2
TMIE C17orf114 PATL2 DBNDD1 WDFY1 KLHL3 LRRC75B SMIM11 HIRA MTO1 TMEM266 B4GAT1 NLRP1 PCGF6 FOXL2NB DLG1 S100A10 TSNARE1 ARAP3 MVP CUL4A KDM7A PFDN4 CIT EXOC3L1
ALDH2 MAP4K1 DGCR6L PATJ CDK16 IPPK PCDHA9 LUZP2 RING1 DLGAP1 ERC1 ACVR2B FAM89B UNC5D PRKAB2 PAXBP1 FRMD4A CDH13 TRAPPC6B SELENOT OBSL1 DNPH1 SNTG2 TMEM200A SPHK2
FMN1 PPM1H ZNF714 DCP1B

Decreased expression (116):
PRPF19, CASS4, ADGB, FNDC9, CTF1, ANKRD34A, GFAP, PROKR1, RFX8, NOTO, HIPK4, PRSS22, AIPL1, ICAM4, DKK2, DUSP10, EMCN, GREM2, CFAP54, MYL3, PIK3R6, ADM5, IL11RA, JOSD2, NAALADL1,
ARHGEF38, CCR8, OOSP1, CBS, MTX2, ALDOB, EFCAB12, DIPK1A, PCDH17, SLC31A2, OVGP1, PIGZ, GET4, ANKFN1, KLF11, RASGRP3, TMEM229A, AGTR1, SDK1, FCHSD1, NAA35, HTR3A, ZNF343, RGS20, IFI16,
DISP2, RPL19, ZNF217, RAB9B, SIRAL2, NUDT14, ACSBG1, PTGR1, RAB40B, LRRN3, GFM1, CD164, FGD3, TLR3, PIERCE2, ATP5MC3, APOLD1, CREB5, TERF2, PLRG1, F13A1, C1QTNF12, CAMK1G, ECHS1, PPARGC1B,
MOB3B, TAF1C, ARHGEF10, CCDC6, RCE1, CNST, PTGES3, SRSF7, TBC1D14, RUVBL1, TUSC1, CAPN5, NUCB1, ZBTB42, TTLL10, LACTB, DPH3, CPVL, PRIMPOL, H4C11, ZNF25, DHRS1, CLIC2, EMID1, HYAL3,
CALCRL, B3GALT4, CENPV, BOK, HIBCH, ABRAXAS2, TUBA1C, GSTA4, CLIC1, TUSC2, ARL6IP4, PPIL6, SYT3, ERBB4, MTMR9, CYSRT1
